# diethylstilbestrol rattus norvegicus gpl1355 copenhagen gds2913 chdir

Organism: Rattus norvegicus
Source: Enrichr library Drug Perturbations from GEO 2014
Set type: genes differentially expressed after treatment with a drug or compound
Resource: http://www.ncbi.nlm.nih.gov/geo/

Up-regulated or higher (45):
- 1392013_AT
- Actg1 (actin, gamma 1)
- Agtr1b (angiotensin II receptor, type 1b)
- AI411907
- Aldh1a1 (aldehyde dehydrogenase 1 family, member A1)
- Anxa2 (annexin A2)
- Atp5mc3 (ATP synthase membrane subunit c locus 3)
- Atp5mk (ATP synthase membrane subunit K)
- Atp5pb (ATP synthase peripheral stalk-membrane subunit b)
- AW524891
- BE102340
- BE328961
- BG673169
- Canx (calnexin)
- Cartpt (CART prepropeptide)
- Cetn2 (centrin 2)
- Chga (chromogranin A)
- Clu (clusterin)
- Dcn (decorin)
- Dlk1 (delta like non-canonical Notch ligand 1)
- Eif1 (eukaryotic translation initiation factor 1)
- Fshb (follicle stimulating hormone subunit beta)
- Gbe1 (1,4-alpha-glucan branching enzyme 1)
- Gcsh (glycine cleavage system protein H)
- Hbb-b1 (hemoglobin, beta adult major chain)
- Hint1 (histidine triad nucleotide binding protein 1)
- Lhb (luteinizing hormone subunit beta)
- Hbbl1 (hemoglobin subunit beta like 1)
- Mrfap1 (Morf4 family associated protein 1)
- Pcp4 (Purkinje cell protein 4)
- Pcsk1n (proprotein convertase subtilisin/kexin type 1 inhibitor)
- Prdx1 (peroxiredoxin 1)
- Psma6 (proteasome 20S subunit alpha 6)
- Psmb1 (proteasome 20S subunit beta 1)
- Psmb4 (proteasome 20S subunit beta 4)
- Psme1 (proteasome activator subunit 1)
- Psme2 (proteasome activator subunit 2)
- Rnaset2 (ribonuclease T2)
- Rpl22l1 (ribosomal protein L22 like 1)
- Skp1 (S-phase kinase-associated protein 1)
- Sorl1 (sortilin related receptor 1)
- Srp14 (signal recognition particle 14)
- Stmn1 (stathmin 1)
- Tmx4 (thioredoxin-related transmembrane protein 4)
- Tusc3 (tumor suppressor candidate 3)

Down-regulated or lower (64):
- AA800719
- AA943744
- App (amyloid beta precursor protein)
- Atp1b3 (ATPase Na+/K+ transporting subunit beta 3)
- AW525722
- BF521753
- Ccng1 (cyclin G1)
- Cd63 (Cd63 molecule)
- Cgref1 (cell growth regulator with EF hand domain 1)
- Creb3l1 (cAMP responsive element binding protein 3-like 1)
- Dap (death-associated protein)
- Eef1b2 (eukaryotic translation elongation factor 1 beta 2)
- Eef1g (eukaryotic translation elongation factor 1 gamma)
- Eef2 (eukaryotic translation elongation factor 2)
- Ftl1 (ferritin light chain 1)
- Gaa (alpha glucosidase)
- Gas5 (growth arrest specific 5)
- Hspa5 (heat shock protein family A (Hsp70) member 5)
- Krtcap2 (keratinocyte associated protein 2)
- LOC100360491 (60S ribosomal protein L13-like)
- Rps18l5 (ribosomal protein S18-like 5)
- LOC363306
- LOC501091
- Rpl37a-ps12 (ribosomal protein L37A, pseudogene 12)
- Ndufa1 (NADH:ubiquinone oxidoreductase subunit A1)
- Nedd4 (NEDD4 E3 ubiquitin protein ligase)
- Npm1 (nucleophosmin 1)
- Nucb2 (nucleobindin 2)
- Olfm1 (olfactomedin 1)
- Olfml3 (olfactomedin-like 3)
- Ostc (oligosaccharyltransferase complex non-catalytic subunit)
- P3h4 (prolyl 3-hydroxylase family member 4)
- Pabpc1 (poly(A) binding protein, cytoplasmic 1)
- Pcsk6 (proprotein convertase subtilisin/kexin type 6)
- Pdia3 (protein disulfide isomerase family A, member 3)
- Ptprn (protein tyrosine phosphatase, receptor type, N)
- Rcn3 (reticulocalbin 3)
- Dhrs7 (dehydrogenase/reductase 7)
- Rheb (Ras homolog, mTORC1 binding)
- Rpl10 (ribosomal protein L10)
- Rpl17 (ribosomal protein L17)
- Rpl18 (ribosomal protein L18)
- Rpl21 (ribosomal protein L21)
- Rpl24 (ribosomal protein L24)
- Rpl32-ps3 (ribosomal protein L32, pseudogene 3)
- Rpl5 (ribosomal protein L5)
- Rplp0 (ribosomal protein lateral stalk subunit P0)
- Rpn2 (ribophorin II)
- Rps2 (ribosomal protein S2)
- Rps26 (ribosomal protein S26)
- Rps28 (ribosomal protein S28)
- Rps9 (ribosomal protein S9)
- Sdf4 (stromal cell derived factor 4)
- Serf2 (small EDRK-rich factor 2)
- Ssr3 (signal sequence receptor subunit 3)
- Ssr4 (signal sequence receptor subunit 4)
- Tent5a (terminal nucleotidyltransferase 5A)
- Tmed2 (transmembrane p24 trafficking protein 2)
- Tmed3 (transmembrane p24 trafficking protein 3)
- Tmem35a (transmembrane protein 35A)
- Tpt1 (tumor protein, translationally-controlled 1)
- Tspan13 (tetraspanin 13)
- Vip (vasoactive intestinal peptide)
- Vkorc1 (vitamin K epoxide reductase complex, subunit 1)

Study: GDS2913
